Set: Fxralpha Testicular Environmental Exposure GSE119012 2
Species: Mus musculus
Database: Enrichr library RNAseq Automatic GEO Signatures Mouse
Study: GSE119012
Set type: genes differentially expressed between conditions of a GEO RNA-seq study

Up-regulated or higher (250):
Stt3a, Gm20509, Cacna1d, Fat3, Gvin5, Gm15128, Msln, Smc5, Pde3a, Clic4, Dhx9, Gm4202, Ddx5, Tjp1, Dph6, Asxl2, Pglyrp1, Prr5l, Nr1i3, Gm45038, Gm6210, Snap25, Rpl14-ps1, Gm6793, Srrm1,
Tll1, Ttc14, Fgf14, Klre1, Gm1980, Pcdhgc5, Gm43802, Zmym5, Ipo9, AA413626, Abcb1a, Fitm1, Zfp1001, Zfp174, Hhip, Mtrex, Cfap53, Gm9970, Gm15080, Chrnb4, Nr2c2, Xntrpc, Adgrf5, Gm10132, Fbxo48,
Gm37559, Gm10509, Zfp445, Vldlr, Entpd4b, Gm5460, Gm17131, Gvin2, Gm2810, Tmem245, Alg8, Ablim1, Scn1a, Gm28036, Gm17970, Piezo2, Svopl, Ndufa11b, Gm10163, Trpc4, Caps2, Gm15452, Gad2, Bst1, Gm14176,
Il5, Gm9521, AU019823, Scn4a, Cdk6, BC064078, C2cd3, Rab11fip2, Prdm1, Pan2, Srsf11, Ezh2, Sestd1, Gm12922, Ddx46, Gm2316, Pde4dip, Kdm5d, Asic2, Tnnc1, Gm13328, RP23-145I16.3, Gimap8, Tcerg1, Npbwr1,
Tdg-ps2, Cnr2, Zfp831, RP23-355I5.3, Rbm33, Tdg-ps, Gm28043, Ubap2l, Zfp143, Ncoa6, Gm5862, Pkd1l3, Gm20637, Kif16b, Zfp366, Gm13717, Gm5637, Trim44, U2surp, Tmtc1, Gm21092, Wif1, Gimap5, Sbspon, GM10478,
AC132444.1, Anp32b-ps1, Asb14, Med23, Pwwp4b, Gm9797, Cd200l1, Gm8172, Slc39a4, Trim9, Cpsf3, Aim2, Adgrf2, Musk, Pfkp, Ccdc89, Gm9762, 2610005L07Rik, Gm8108, Gm19085, Gm21769, Pum1, Adgrf1, Prkcb, Col18a1,
Calhm5, Tead4, Gm3248, Tent2-ps1, Slit2, Srrm2, Avpr2, Gm43498, Psmb11, Gm12418, Alas1, Gm13233, Zkscan7, Tspan2, Bbs7, Gbp4, Cacna1e, Gm6483, Gm3696, Gm11281, Ltbp2, Eif3s6-ps2, Gm9800, Gm2004, Hsd17b14,
Gm21811, Tomt, Sec61a2, Luc7l2, Prkg1, Ism1, Fbxw13, Gm3724, Gabra5, Dio2, Vstm2a, Ccdc42, Pde7b, Pcnx2, Gm15821, Cd200r2, Slc25a40, Mbd1, Prokr1, Epha4, Csmd3, Il31ra, Or55b3, Gm12286, Apob,
Gm17509, Adgrl3, Ipcef1, Gm14322, St6galnac5, Armcx5, Gm13477, Trh, Rbm25, Sez6l, Gm11627, Gbp9, Cabp4, Mbtd1, Lmcd1, Psmd1, Wars2, Cep162, F2rl2, Far2, D830030K20Rik, Zfp781b, Nr4a1, 1700019A02Rik, Lhx4,
Nol4, Gm14117, Slc4a4, Gm18284, Gm17083, Gm9392, Gm14017, Duxbl1, Muc13, Ercc6l2, Gm5513, Fam135b, Pld1, Gm20775, Ubr2, Hps5, B3gnt4, Tmtc3, Eif3s6-ps4, Tbx18, Ifi208, Rbpj, Gprc5a, Gm9697, Slc16a14

Down-regulated or lower (250):
Mrps26, Msc, Pin4, Bhmt, Bloc1s3, Ahsg, Sox1, Rnf8, H2bc27, Tmem134, Gm6161, Map1lc3a, Cimip1, Sys1, Calcoco2, Pygo2, RP23-419K14.11, Lamtor2, Vil1, Batf, Borcs6, Glrx5, Gpx4, Commd5, Nphs1,
Ssbp4, Mrpl42, Zfp771, Mocs3, Slc46a1, Liph, Sox21, Chmp4b, Fam167b, Pitx1, Pex5, Fbxl15, Pycr2, Pam16, C1qb, Slc2a5, Rbm8a, Ndufb8, Zkscan5, Zfp954, Gm5796, Fam50b, Zfp775, Acbd6, Fahd1,
Mif, GM42641, Gm17052, Foxq1, Rpl22-ps1, Rpl13a-ps1, Hyal2, Ube2q2l, Mpnd, C1qtnf4, Sf3b5, Prdx5, Mrpl23, Saa1, Myl3, Alkbh4, Gm10273, Imp3, A930018P22Rik, Sac3d1, Polr3gl, Esrra, Rps21, Il1rl1, Slx9,
Slirp, Tbcc, Ckm, Spr, Tm7sf3, 2510039O18Rik, Rpl12, Pomc, Snapc5, Prelid1, Thap11, Fam53a, Gm5798, Mrps21, Mtif3, Ndufa6, Cox4i2, Ftl1-ps1, Ifi35, Elob, Psme2, Nedd8, Nat8f1, H2aj, Ndufa13,
Scand1, Ppp1r35, Atp5me, Syce1l, Bbln, Gm12481, Gm10108, Six2, Wnt16, Msrb1, Mpzl1, Ncbp2as2, Krtcap2, Sft2d2, H3c2, Romo1, Ndufa2, Armc3, Atg4d, Gpr3, Bcl6, Gm21778, Prr7, Hmgb1-ps3, Cyb561d2,
Timm13, Ca5a, Gm10073, Nicol1, Gm13169, Zfp524, Asphd2, Mfsd12, Fau, Comt, Tm2d3, Rps7, Hdhd3, Popdc1, Sec14l4, Uba52, Oaz1, Znhit1, Rnf187, Calm3, Fam181b, Fas, Gm6344, Dohh, Tmem160,
Ifrd2, Pcyt2, Pnpla3, Gm7729, Mrpl57, Gm15604, Myrip, Pagr1b, Atp6v1f, Snrpb, Tmem37, Rplp2, Fam174a, Tafa1, Trir, Rpl41, Bax, Gm7816, Atp5f1d, Zfp444, Ndufb9, Ptpn7, Clec3b, Arl6ip4, Gm20656,
Wfdc13, Trmt112, GM42688, Igsf8, Pgp, Wfdc17, Mlycd, Gcsh, Qng1, Gm5987, Pla1a, Tmem150b, Rundc3a, Lsm7, Fthl17-ps2, Igsf21, Pwwp4a, Ccs, Slc5a12, Gm21992, S100a13, Gabarap, Clic1, Speer4a1, Gm15107,
Ddit3, Nr2f6, Rps29, Gm9429, Smyd2, Tysnd1, Brms1, Gm13864, Klk13, Gm19345, Tmub1, Mief2, Insl3, Ap2s1, Timm8a1, Gm10080, Bola2, Tprg1l, Gm1979, Gm4707, Rpp25l, Dtx4, Rab5if, Adprs, Tex264,
Ndufs5, Ch25h, Bhlha15, Sox15, Mcrip1, Tmem202, 2200002D01Rik, Cox6a1, Psmb10, Mucl2, Dgcr6, Apobec3, Ddx28, Spint3, Fyb1, Gatd1, Gm10775, Ufsp1, Cbx8, H2-M3, Tradd, Endog, Znhit2, Ccdc85b, Rnaseh2c
